Organism: Homo sapiens
Source: Enrichr library HDSigDB Human 2021
Set type: gene signatures collected for Huntington's disease research
Resource: https://www.hdinhd.org/

Genes (219):
ABCG4 ACAN ADARB1 ADI1 ALDH7A1 AMER2 ANKRD29 AP4M1 APBA1 ARHGAP26 ASAH2 ASPH ASPNAT ATXN2 ATXN2L BACE1 BCAT2 BCO2 BUB1B-PAK6 CABP1 CACNA2D1 CCL15 CCL23 CCSER2 CDKN1B
CEP250 CEP85 CFAP69 CLASP2 CLMP CNBD2 CRYAB CYB5D2 CYP2S1 DAAM2 DACT3 DBNDD2 DCTN4 DIRAS1 DLK1 DMP1 DRC12 DRD2 DTX4 E2F6 EDIL3 EIF2AK4 ELAVL1 EN1 EPB41L1
EPOP ERCC2 ESCO1 EXTL1 FAM107A FBLN2 FKRP FMN1 GABRB2 GABRG3 GALC GATM GBP1 GBP2 GBP3 GRIA2 GSTCD HAPLN1 HAPLN4 HAUS2 HIGD1C HIPK2 HJURP HMBOX1 HRH3
HSPA1A HSPA1B IGF1R ILRUN IMPACT INA IQSEC1 IVD JAKMIP1 JMJD7 JMJD7-PLA2G4B KCNA1 KCNC3 KCNG4 KDELR2 KIDINS220 KIF5B KLF13 KLK6 KMT2E LATS2 LDB3 LGI3 LHFPL3 LIPA
LSM11 LYNX1 LYNX1-SLURP2 MAGI1 MAP1A MAP2K7 MAPRE1 MARK4 MCOLN1 MDFIC2 MFAP1 MINAR2 MIR100HG MOSPD3 MPEG1 MTMR2 MTX3 NACC2 NDEL1 NFIC NHSL1 NORAD NOSIP NPTX2 NRXN2
NSD1 NUP62 NXPE4 OPA3 PACSIN1 PAK6 PAN3 PANX2 PAQR4 PCDH17 PCDHB4 PCYOX1L PDGFD PDIA3 PDK4 PGLYRP1 PI4K2A PISD PITPNC1 PKD2L1 PLA2G4B PLBD2 PLIN4 PLPP6 PMEPA1
PNMA2 POFUT1 POLR2A PPIP5K1 PPP1CB PPP5C PRR18 PSMD6 PTAR1 PTOV1 PTS QPCTL RAB37 RAPGEF4 RASD2 RASSF2 REC8 RGL1 RIOK3 RNASE4 RPS9 SC5D SCN2B SCN4B SCN8A
SCRT1 SDC4 SEMA6B SERINC3 SFRP5 SFXN2 SGMS1-AS1 SH2D5 SLC16A2 SLC6A11 SMIM3 SNX5 SOD3 SORBS1 SPP1 SRPK2 STARD9 SYT2 SYT4 TBX3 THG1L TLCD3B TMEM25 TMT1A TOX2
TP53BP1 TP53RK TRMT6 TSC22D1 UBAP1 UBASH3B UPP2 XDH XPO7 ZBTB16 ZC3H4 ZCCHC3 ZFAND5 ZMYND8 ZNF136 ZNF180 ZNF235 ZNF333 ZNF385A

Set: Genes Down-Regulated In Expression In Mesencephalon Of 6 Mon Ataxin-2 KO Spinocerebellar Ataxia 2 Mice GSE55177
Study: GSE55177
